Organism: Mus musculus
Source: Enrichr library RNAseq Automatic GEO Signatures Mouse
Set type: genes differentially expressed between conditions of a GEO RNA-seq study

Up-regulated or higher (250):
BC004004, Rps17, Ube3b, Rpl34-ps1, Ap2s1, Atox1, Bin3, Ppil2, Cdk14, Mvb12b, Dnajc14, Ndufb6, R3hcc1l, Rgma, Hacl2, Tmem256, Ndufaf8, Ctbp1, Rab5b, Rpl15-ps3, Zmat2, Pitpnc1, Snx1, Tmem14c, Trappc10,
Rps12-ps3, Meis2, Syf2, Pptc7, Ostf1, Vps18, Gm7488, Rpl22, Rps9, Trir, Dctn5, Borcs8, Snrpb, Erich1, Akt1, Tmem164, 3830403N18Rik, Rpl23, Ccny, Smap1, Snrnp40, Prr13, Stat5b, Vps72, Tmub2,
Washc3, Erlin1, Pigs, Gtf2b, Maml3, Fam149a, Twf2, Dctn3, Prdx2, Eif3m, Slbp, Ctsk, Tpt1-ps3, Cep15, Os9, Yipf1, Itga3, Ik, Skp2, Mcrip1, Hnrnph3, Ube2r2, Rps16-ps2, Kank4, Foxf2,
Actr1a, Rnf170, Mgat4b, Snx12, Smap2, Tada1, Rpl10-ps3, Scamp2, Tsn, 2310033P09Rik, Ccndbp1, Atxn7l3b, Wbp1l, Rps7-ps3, Cfh, Rab8a, Igf2, Mcm3, Pfdn5, Lamtor5, Tor2a, Golm1, Rnf41, Ndfip1, Angpt4,
Ss18, Gm19426, Uba52rt, Arl2, Mpp1, Ctnnbl1, Emc8, Edem2, Atp5mj, Gstm2, Ppp1cc, Tspan9, Tmem160, Selenop, Kremen1, Bloc1s1, Snapin, Yeats4, Smarce1, Fam89b, Man2b1, Aggf1, Fuca1, Scara5, Micos13,
Stambp, Romo1, 2510039O18Rik, Crnkl1, Rps7, Ndufa7, Cradd, Aldh3a1, Sf3b6, Tspan17, 2510009E07Rik, Tbx5, Ubl3, Mis18a, Rps28, Gm4332, Eif3f, Foxd1, Cyb5r4, Igf2bp2, Uqcrh, Pitx2, Ndufb7, Sin3b, Rps15,
Rps4x, Rpl26, Vps26c, Spg21, Supt4a, Coxfa4, Tpd52l2, Rpl39, Rps10, Snrpb2, Pik3ip1, Mcrs1, Mta2, Frg1, Zfp984, Mplkip, Crtap, Efhd2, Tle3, Dpm3, Tmem205, Dazap2, Bmf, Leprot, Ralgds,
Pebp1, Wdr45b, Rpl41, Acads, Rbmxl1, Rin3, Trpc4ap, Rpl37a, Rpl31-ps8, Yap1, Brap, Cmtm7, Uhmk1, Wdr82, Galnt11, Rpl7, Mapk1, Rab13, Rab2a, Slc25a20, Capns1, Mmp11, Nrbp1, Capn1, Vti1b,
Tomm22, Rps20, Lman2, Rbx1, Clu, Slc25a4, Ywhab, Sf3b2, Prdx1, Kctd12b, Rps29, Hsd17b11, Rps14, Gak, Lmnb1, Tbc1d2b, Tsnax, Sh3bp5, Ndufb9, Mtch1, Ncoa4, Chmp7, Zfp68, Prmt2, Adprh,
Lasp1, Rtf2, Septin4, Rnase4, Rpl27-ps3, Paip2, Cd151, Blmh, Casp6, Nucb1, Chmp1b, Arpc1a, Man1b1, Aplp2, Chmp1a, Ctdsp2, Ube2q1, Erlin2, Dpp3, Tomm7, Atp5pf, Rtf1, Slc41a3, Rps27, Eif4ebp2

Down-regulated or lower (250):
Ssc5d, Gm44715, Samd8, Son, BC005561, Rbm26, GM10040, Ralgapa1, Trim66, H2bc6, Taf15, Hal, Mroh2a, Ube2n, Afmid, Wapl, Gan, Atxn3, Nipbl, Trrap, Ago3, Col2a1, Rcsd1, Chd9, Prep,
Lipo3, Pgm2l1, Trip11, Gm42857, Arhgap36, Slc18a2, Cep350, Rasgrp3, Mttp, Usp31, Grin3b, Septin2, Pgap1, Rala, Tnfrsf13c, Tmed3, Rgs17, Mgat4a, Psmb6, Cacng7, Nlrp3, H3c15, Nup160, Grem2, Eea1,
Dcun1d4, Zfp488, Hapln4, Ocstamp, Rcan3, H4c18, Gm15812, Igsf1, 4930590J08Rik, Utp20, Slain2, Ccdc80, Tstd3, Ttll7, Spx, Slc23a3, Fn1, Nav2, Tfcp2l1, Ptgr2, Mga, Chic1, Myom3, Abi2, Ccdc63,
Prrc2c, Atf6, Nup210, Adcy7, Tmed5, Kcnq5, H1f5, Ift88, Zfp955b, Pcdh19, Gm8520, Lrrtm2, Trmt10a, Tpr, Nell2, Dhdh, Chrnb2, Slc7a5, Phgdh, Sec24a, Rsbn1l, Dnai4, Gpr37, Ubr5, Tex52,
4930562C15Rik, Trim36, Tro, Pappa2, Msh5, Dnhd1, Als2, Disc1, GM21962, Gm43540, Plcxd2, Gm42785, Mtx3, Ap4e1, Cars1, Btbd19, Cimip5, Fbn1, H4c14, Adm2, Uchl1, H1f1, Otog, Kdm5d, Hydin,
Vash1, Nphp1, Zfp142, Tmem72, Med12l, Rtel1, Trappc2, Zfp280b, Rnf44, Rab33b, Togaram1, Sos2, Ap1s2, Rnf138, Ercc6, Fktn, Ro60, H3c4, Larp4, Sepsecs, Eral1, Scai, Cndp2, BC067074, H2bc18,
Atp2a3, Cox6b1, Zcchc9, Naip5, Kif2a, Psg17, Ovgp1, Smim13, Pram1, Clgn, Uqcrfs1, Supv3l1, H2bc23, Ccl27a, Golgb1, Dync1h1, Med19, Col20a1, Rdh16, Cpne5, H3c14, Srrm2, 4921536K21Rik, Ergic2, Ube2o,
Mib1, Npffr1, Dennd10, Cdc73, Mtpn, Trim32, Plekhb2, Extl1, Memo1, Areg, 1700025G04Rik, Gpr137c, Stmn4, Cpeb2, Colec12, Ska3, Pemt, Nipa2, Slc16a10, Aoc2, Pycr1, Ube2n-ps1, Lair1, Cfap157, Nav3,
Snrnp200, Cep290, Caps2, Clock, Gsta3, Tmem265, Dpf1, Usp24, Hspg2, Kdsr, Nacc2, Mthfd2, Chrnb4, Eif4g1, Nopchap1, H1f3, Ddit3, Slc7a11, H1f4, Fcgr1, Gm42927, Cfap251, H3c2, A3galt2, Huwe1,
Gm6211, Atp6v1b2, Slc7a3, Ltbp1, A630010A05Rik, Coro1a, Lrrc4c, Crk, Vmn1r58, Srcap, Cldn12, Ints1, Herc2, Ep400, E2f3, Adam8, AW549877, Lrp1, Trim17, Rdh9, Cbl, Nyx, Slc34a2, Itga11, Raet1e

Gene set: Wide Il-1 Ift88 Depleted GSE128532 1
Study: GSE128532
